# Idarubicin (hydrochloride)_NCI-H23

Organism: Homo sapiens
Source: Harmonizome dataset Tahoe Therapeutics Tahoe 100M Perturbation Atlas
Set type: drug perturbation
Association: gene-drug perturbation associations by differential expression of gene following drug perturbation
Measurement: gene expression by RNA-seq

Idarubicin (hydrochloride) perturbation in NCI-H23 cell line (Tahoe Therapeutics)

Increased expression (100):
TPI1, MKI67, POLR2A, EGR1, IFI6, AKAP12, TLN1, WNK1, CALM2, TPM3, SIPA1L1, HSPA8, TM4SF1, HLA-B, SYNE2, CHD4, ARL6IP1, ETS1, ELL2, EEF1A1, CENPF, R3HDM2, EIF4G3, RPS2, GRAMD1B,
ZSWIM6, EPB41L2, NAP1L1, NFE2L1, NSUN6, CTTN, TOP1, RIMS2, SSH2, RPS3, REL, SFPQ, GPHN, STAT1, DNAH14, HOMER1, UGGT2, TUBA1C, ROCK2, RBBP6, RPL4, RABGAP1L, DNAJA1, RAB7A, ETV6,
ATP6V0A1, TRAPPC9, KPNA4, CAVIN1, C6orf62, TFPI2, PKP4, OAS3, SLC9A1, STAU1, ERRFI1, PARP14, ATP1B3, BRD4, REST, DST, DCBLD2, KLHL29, PRPF40A, HADHA, BHLHE40, PRKCE, FLNA, THADA, LARP4B,
NR4A1, ARID1A, BMPR2, TOP2A, HIVEP2, PRRC2B, NOLC1, CFLAR, RCOR1, BZW1, NHSL1, NABP1, FUS, TASOR2, TUBA1B, TUBB4B, ASAP1, AHI1, NR4A3, AFG2A, IL6ST, GSE1, AOPEP, SAMD4A, ICAM1

Decreased expression (100):
ERO1A HSPA5 HSP90AB1 HSP90B1 GAPDH POTEF VIM TANC2 TMSB10 ZCCHC7 PABPC1 PTMA BBX CSDE1 USP34 RSF1 P4HB CAPZA1 KTN1 RAD51B CCT4 ENO1 RBM39 COPA UBE2H
SLC2A3 PFN1 GFPT1 PGK1 RPL35A PRELID2 LDHB SETD5 OGA TAS2R14 EML4 IMMP2L CAMTA1 PHIP PDIA3 AKAP9 HNRNPA2B1 RPLP0 TFG ITGB1 KPNB1 GBE1 MON2 ATXN1 MORF4L2
TMEM165 ZNF207 PDE4D SBF2 ZNF292 LMAN1 RICTOR ACTG1 BIRC6 KMT2E XPO1 KCNMA1 PDIA6 DDX17 VDAC1 GOLGA4 CANX WASF2 WDR45B SLC4A7 PHF21A CAMKMT SF3B1 HSPD1 ZBTB20
BABAM2 HELZ TPM4 HMGA1 SYNCRIP KRT18 MYL12B NCOA7 RPL19 COG5 TBL1XR1 UBA6 SEPTIN7 RBPJ HNRNPU SPDYA LDHA LUC7L3 MYOF TBK1 VEZT YWHAZ HSPA9 FXR1 ANKRD12
